tolnaftate
Homo sapiens, DSigDB

Evidence: expression signature from Connectivity Map microarrays

Down in HL60 cells (2):
ENO1 RRM1

Up in HL60 cells (3):
LYZ, RPL38, PRELID3B

Up in MCF7 cells (1):
- CCNG2 (cyclin G2)

Down in PC3 cells (240):
RPL27A, ARAP2, TSPYL2, SLC30A3, ISL1, CTH, CD83, GRSF1, H4C13, SPOUT1, LETM1, MID1, H4C1, CFLAR, TTC28, ZNF804A, DDX19A, ANOS1, IL1B, H4C15, TUT7, TPK1, MBD5, TWF1, PRRC2C,
EZR, STARD13, MAT2A, ASMTL, ANAPC5, PKNOX1, MPDZ, ZDHHC14, ATXN7L3B, DNAJB9, EPS15L1, H4C6, UTP25, HIPK2, PGK1, YLPM1, RAB40B, S100PBP, RAD51D, STAC, H4C3, RPL37A, RPAIN, TNFAIP3, ZBTB44,
FUS, TRMO, NFAT5, EFNA5, CBLB, ATP6V0E1, GJA9-MYCBP, HDGFL3, SGCB, POLQ, LYST, WDR76, H4C4, PCLO, ARMC8, BEX1, ZNF236, UBXN7, METTL3, ENPP4, ELAVL2, BMAL1, ENGASE, FZD3, SCYL3,
PEX13, EML1, FXYD3, PCNX1, DCAF7, LRP12, ACOX3, PIAS1, SCRN3, CWC25, KIAA0485, H4C12, IL33R, EXOSC2, UTP18, NCKAP1, PCIF1, SLC35D1, H4C11, RHEB, SPAG9, VASH2, QKI, SLC25A37, MSRB2,
PICALM, CXCL2, VPS13A, TCF3, GJC1, TGIF2, PI4K2A, BECN1, COX5B, EPRS1, USP12, PRRG1, IRF6, RPL31, TFAM, MTMR9, H4C8, BRAP, SSX2IP, BLVRA, BICD2, CARHSP1, N4BP2L2, ERCC8, MPZL1,
DIDO1, EIF5B, EHD1, NMT2, BTN2A2, DCAKD, TTC17, LIMK2, DPYSL3, MYCBP, RMND5B, ZC3H11A, SZRD1, HDDC2, GSAP, VCAN, NSUN3, DHRS2, WDR48, AVL9, H4C14, GOSR1, ZNF432, NR3C2, ALDH3A2,
SDF2L1, ITPR2, RAB2A, ZNF652, LRIG2, TM6SF1, H4C9, H4C2, EDEM3, ENDOD1, ZNF200, ZBTB24, CACFD1, SLC25A40, PDLIM5, PDCD6, MTCL2, SRPK1, KLHDC10, TRMT2B, MANEA, SURF1, SATB2, H4C16, CYP1B1,
PLEKHA2, MED6, MAGEH1, ANKRD12, TBL1X, RSRP1, SCG5, GPR137B, MEF2A, ZNF264, CCNE2, MAPK13, MZF1, KCNAB1, LINC00667, NASP, CEP76, APOL2, IL6ST, SLC25A17, FUT4, MEF2C, MED13L, ATP13A3, MSRA,
ZNF112, CELF1, RGL1, ZNF696, HAUS5, MRPS18A, MARCHF3, DHX29, PSME4, MID2, GNS, API5, SRSF11, CRCP, BLTP2, DENND3, NUCKS1, COL4A6, LOC441155, C3orf52, SENP5, ELOVL6, SH3GL3, ENO1, RNASEH2B,
SAP30, PIN4, GINS4, SF1, MRPS12, ETNK1, RC3H2, ZNF451, H4C5, DCAF11, HOXA1, FGF13, ATM, ERAP1, CUL3

Up in PC3 cells (266):
ABAT, ABCC6, ADCY8, ADRB1, AFF1, AFF2, AGRN, AIM2, ALDH6A1, ALDOAP2, ALPP, ANKRD53, ANP32D, APOC2, APOC4, APOC4-APOC2, APOH, APP, ARHGDIA, ARHGEF10, ATP1B4, ATRNL1, ATXN3L, AZGP1, B3GALT2,
BBLN, BLVRA, BMP3, BMP8A, BTF3P11, BTN3A3, C5AR1, CA4, CACNA1A, CALR, CALY, CAPN15, CAPN3, CASP1, CATSPERG, CAVIN3, CD6, CD84, CDK10, CEACAM7, CHI3L1, CHRNA1, CLEC10A, CNOT3, COL4A3,
COMP, CROCC, CSH1, CSH2, CSHL1, CTNNA1, CTNNA1P1, CUX2, CXCL14, CYLC2, CYP39A1, CYSLTR1, DLGAP1, DLX6, DMP1, DPEP2, DSPP, DUX3, DUX4, DUX4L2, DUX4L3, DUX4L4, DUX4L5, DUX4L6, DUX4L7,
DUX4L8, DYRK1A, E2F2, EBF2, EEF1A2, ELOA2, EMX1, ENPEP, EPCIP, ERV9-1, EVI5, F7, FABP7, FAM149A, FCAR, FCGR2A, FEZF2, FGF8, FGFR2, FKBP1B, FLT3LG, FRMPD1, FRS3, GH1, GNRH1,
GRM8, GUCA2A, HDLBP, HLA-DQB1, HMGB1P17, HMGB3P19, HNMT, HOXD13, HPD, ICA1, IDS, IFIH1, IFNA6, IFT140, IGHA1, IGHG1, IGHM, IGHV3-23, IGHV3-53, IGHV3-66, IGHV3-72, IGHV4-31, IGLV1-44, IKZF1, IL18R1,
IL1R1, IL1RN, IL3, IL37, JUND, KCNK3, KCNN3, KCNQ1OT1, KCNQ4, KIR3DL1, KIR3DL2, KLF9, KMT2D, KRT14, L1TD1, LCE2B, LILRA5, LILRB4, LILRB5, LILRP2, LOC100996724, LOC100996761, LOC643733, LOC653513, LPAL2,
LRTM1, LY9, LYZ, MAP1A, MAPRE3, MBNL1, MED16, MELTF, MERTK, MFAP5, MFSD2B, MIR622, MLLT10P1, MSMB, MTMR3, MUC5AC, MUSK, MYH11, MYH3, MYH4, MYH6, MYH7, MYL7, MYT1L, NHERF2,
NHLH2, NRXN1, NXF3, ORM1, ORM2, PADI4, PARD6B, PBRM1, PDE3B, PDE4DIP, PDE6A, PDE7B, PDLIM3, PHF2, PLA2G5, PMS2P4, POLR2A, POU6F2, PPEF1, PPIAL4A, PPIAL4C, PPIAL4G, PRDM2, PSD4, PSMD5,
PTEN, PTGER3, PTPRB, PTPRC, RAB5C, RARA, RARB, RARRES1, RASA3, RBPMS, RGS9, RPL23AP22, RPS29P28, RPS6, RREB1, RS1, S100A8, SCG3, SEC14L3, SERPINA10, SGCA, SH2D1A, SIGLEC8, SLC25A4, SOX14,
SOX5P1, SPAG8, SPATA1, SPRR2B, SSX2, SSX2B, STK3, STMN2, SUPT20H, SVEP1, TACR1, TBX1, TBX10, TCIM, TEKT2, TGM4, TIMM17A, TJP3, TLX2, TRDV3, TRO, TRPC7, TSBP1, TSPO2, TSR3,
TSSK2, TTC12, UBE2D1, UGT2B17, UTS2, VAMP5, VENTXP1, YME1L1, YWHAE, ZBTB16, ZNF257, ZNF440, ZNF460, ZNRF4, ZSCAN12, ZYX
